LIFR
Homo sapiens, Enrichr library LINCS L1000 CRISPR KO Consensus Sigs

Set type: genes differentially expressed after knockdown, knockout, mutation or overexpression of the named gene
Resource: https://maayanlab.cloud/sigcom-lincs/#/Download

Up-regulated or higher (241):
DLK1 MICAL2 SPATS2L KLHL21 PLXNB2 PFDN4 SCGB1D2 APOA2 EMP1 ANGPTL2 ESRP1 ELN JAM3 CYP1B1 TPM1 TIMP3 MXRA8 DCN MPRIP KRT16 SLC16A6 POSTN PHLDA1 GAREM1 SLC39A6
DLC1 ID3 COMP PCDH9 SIRT3 RRS1 NPC1 TPSB2 CCN1 TAGLN MAGEA6 THBS4 GLS ADD3 GALNT3 FBLN2 ENPP1 LMNA RCN3 DSP ELOC PMP22 HMOX1 SFRP4 CRISPLD2
PPP1R14B IKBKE IGF2BP3 RRAGA HSPA1A RCAN2 CDH11 BTBD3 TRIO DDX39A FN1 PCOLCE NTRK2 UCK2 PFDN2 JMJD6 SPAG9 NOTCH2NLA AGR2 PPFIA1 SNAI2 DOCK9 PAPSS1 WEE1 TNNT3
MXRA7 ATP6V1C1 SLC20A1 SPINK1 MYO1B MAEA BICC1 PSCA PHLDA2 AHSG TOX3 SYNGR3 AKR1C2 SGCE MMP1 KRT23 GNG11 PLEKHM1 HSD17B2 RGS16 ADCY2 FAP FST DPYSL2 SGK1
THBS1 LAMA2 PDE4DIP LTF ID1 SLC25A32 TNNI2 TM4SF1 GADD45A MAGEA12 CADM1 UGT2B17 DYNC1LI2 ASPN STK26 KIF5B PNN ASPH JAG1 NPEPL1 JCHAIN ATP7A CYB5R1 COL16A1 EPB41L4B
COL8A2 SPAG1 PDGFRA SUN1 FRZB ACTA1 CHORDC1 SOX10 TAX1BP3 MARCKS SLC26A2 AMIGO2 PCNA COL10A1 SLC38A1 AEBP1 PTN SRPX MAP7 SLCO4A1 COL11A1 SDC2 APOBEC3B COL6A2 MBP
TVP23B IER5 ABHD3 PDGFRB AKR1C1 PHACTR2 SEMA3C SENP6 UAP1 INHBA HTRA1 RIN2 APOD CPB1 RAB1A AGAP1 KRT19 RNF115 ITGBL1 SCGB2A2 CREB1 GNA11 ESRP2 CCN2 MYO6
RCAN1 MYC MAGEA3 KRT15 DUSP5 KLF9 IGFBP6 KRT14 TTR PRKCZ DSE CGA MAGEA1 LRRC15 RABGAP1L TGFBI HES1 CASD1 SERPINF1 PERP ASNS CRISP3 BHLHE41 NOTCH2 TENT5A
TOB1 AK1 COL6A3 KRAS SCGN TPD52 STEAP3 PIP THBS2 OAT SLC3A2 GABRP SIK1 RHOBTB3 NID2 TMEM70 SH3TC1 CILP PEG10 KRT20 TRPS1 CTSK KLF6 VTCN1 EPS8L2
PXDC1 TPSAB1 TASP1 TCP1 EFHD1 HEPH GUCA2A ECM1 PLEC NFATC3 CDC20 AKAP9 HMGCS2 BMP2 COL2A1 ATF3

Down-regulated or lower (244):
TRMT2B, TARBP1, PACSIN3, SPATS2, SALL1, DLST, CXCL1, ATP5PD, CLDN10, MPP1, TMEFF1, GANAB, ECHDC2, TM7SF2, PITPNC1, RLN1, ACAD8, ERLIN2, RHOBTB1, RPL36, C7, G6PD, LPCAT1, PLEK, HBB,
CFI, SLC2A4RG, ALDOC, ABLIM1, CXCL6, SCML1, ESR1, ZDHHC6, IMPA2, CAV2, ZFP36L1, IFITM3, MAL, TNFSF10, ALDH1A1, SERPINB4, NMB, PRKD1, ABHD10, CSGALNACT1, ADAT1, SERPINB9, LCN2, ASH2L, UBXN7,
LMO2, SCNN1A, TCEAL2, RNF130, AOX1, ASRGL1, P4HB, GCA, CPVL, KCNJ15, KLK8, PCGF2, LIG1, GSTT1, ALCAM, TARP, PDZK1, HSD11B1, RPS6KA2, FADS1, ZNF189, DPYD, RNF167, GINS3, STOM,
DTWD1, CD200, TTF1, LYZ, MPHOSPH8, SPARCL1, CASP2, BCAT1, WNT5A, NCAPG2, MSRB1, SFTPB, MSLN, CARHSP1, GATM, PHACTR4, PSAT1, HAUS4, HAL, IGFBP2, ZNF318, NTS, PLEKHA1, RASGRP1, IDH2,
ASF1B, CNOT8, DCHS1, LSM5, SELL, THSD7A, CRYM, MAOB, NME4, NUSAP1, SIAH2, F2R, TIMM22, ZNF200, SFTPA2, COG4, AKAP8, DIRAS3, LMNB1, MYBL2, PDLIM1, LITAF, WFDC2, EIF2S3, ALDH1A2,
PNMA2, GPR183, LTA4H, MNDA, RASSF2, AK4, CHRDL1, SFTPC, HS2ST1, MT1E, MTHFD1, GPI, HSDL2, FADS2, TFPI, GYPC, EMX2, PLN, SYK, HERC5, RBP1, SLC25A11, ACOX2, SYNGR2, AMMECR1,
HILPDA, CYP4F3, IQGAP2, EIF5A, SOX17, TACSTD2, RPS6KA1, MSX1, LAMP3, TKT, IGFBP5, BAX, FBP1, NQO2, POLR2I, MAOA, PELI2, AKAP12, PTGER3, DNAJA3, CCL18, PRPF4, EIF3K, DCXR, NRGN,
PITX1, IL15, CDH2, TMSB15A, ENO2, MPPED2, APOC1, AQP1, CADPS2, ERP29, RNF187, BRIP1, SHCBP1, MEOX2, LIPT1, MT2A, MMRN1, PCP4, TNFAIP8, BCHE, SLC47A1, KLK10, GNS, AQP9, GSTP1,
PCLAF, TREM1, STAR, PDZK1IP1, CTSH, SRGN, GOLM1, PTCH1, CDH6, IFITM1, MTUS1, ALOX15B, GREB1, DHTKD1, NMU, RAD23B, ATP6V1D, ARHGAP6, PLAC8, GPC4, LRIG1, ZNF184, PBX1, CAMK2N1, CCL4,
MECOM, BANK1, NETO2, COX15, OXA1L, JADE1, JPT2, TGM2, ZNF32, IFITM2, IGF1, EIF4B, ITGB3, SORD, AMACR, SLC25A5, PCCB, BMP4, SLC6A8
